Set: DMOG Splenic CD4+ T cells 1 mM GSE85131
Species: Mus musculus
Database: Enrichr library RNA-Seq Disease Gene and Drug Signatures from GEO
Study: GSE85131
Set type: genes differentially expressed between conditions of a GEO RNA-seq study
Resource: http://www.ncbi.nlm.nih.gov/geo/

Up-regulated or higher (498):
Bltp2, Pclaf, Coxfa4l3, Aacs, Aars1, Abce1, Acaca, Acly, Acot7, Acsl4, Actb, Actg1, Actr2, Aebp2, Aff3, Ago2, Ahcy, Ahnak, Ak4, Akr1a1, Akt1, Aldoa, Alkbh5, Anapc5, Ankrd17,
Anp32a, Anxa2, Anxa6, Arcn1, Arf1, Arf4, Arhgdia, Arid5a, Atf3, Atf4, Atp11b, Atp2b4, Atp5f1b, Atr, B2m, B4galt5, Basp1, Baz1a, Bcl2, Bcl2l1, Bhlhe40, Birc3, Bmpr1a, Bnip3, Bnip3l,
Bsg, Bst2, Bzw1, Calm1, Calr, Cand1, Casp3, Cbx5, Ccl1, Ccl3, Ccl4, Ccnd2, Ccnd3, Ccne2, Ccng1, Ccr4, Cct3, Cct5, Cct7, Cct8, Cd200, Cd24a, Cd44, Cd74, Cd82,
Cdc42, Cdc6, Cdk6, Cdkn1a, Cdv3, Cep170, Cfl1, Chaf1a, Cish, Clcn3, Clic4, Cnn3, Coro2a, Cox17, Cpne3, Cs, Cse1l, Csf2, Csrnp1, Csrp1, Ctla2a, Ctsz, Cul7, Cyb5b, Cyba,
Cyfip2, Cyrib, Cysltr1, Ddb1, Ddit4, Dennd4a, Dennd5a, Dhcr24, Dip2b, Dnajc10, Dtx3l, Dusp4, Edem1, Eef1a1, Eef1g, Eeig1, Efhd2, Egln1, Egln3, Eif1a, Eif2s1, Eif2s2, Eif2s3x, Eif3b, Eif3c,
Eif4a1, Eif4enif1, Eif4g1, Eif4g2, Eif5a, Eif6, Enc1, Ero1a, Esyt1, Etf1, Etv6, Fabp5, Fam162a, Far1, Fasn, Fdps, Fem1b, Fen1, Fscn1, Furin, G3bp1, G3bp2, Galk1, Galnt6, Gapdh,
Gars1, Gbp2, Gbp5, Gbp6, Ghitm, Glud1, Gm10052, Gm10123, Gm10359, Gm12250, Gm12671, Gm2a, Gm5537, Gm7336, Gmps, Gna13, Gnai3, Gnas, Gnb1, Gosr2, Gpd2, Gpr132, Gpx4, Gys1, Gzmb,
H2-D1, H2-K1, H2-Q7, H2-T23, H3f3b, Hat1, Hdac1, Hdgf, Hdlbp, Hif1a, Higd1a, Hilpda, Hint1, Hk1, Hk2, Hmga1, Hmgb2, Hmgcr, Hnrnpa1, Hnrnpa2b1, Hnrnpab, Hnrnpf, Hprt1, Hsp90aa1, Hsp90ab1,
Hsp90b1, Hspa5, Hspa8, Hspa9, Hspd1, Iars1, Icam1, Idi1, Ifi47, Ifng, Igtp, Iigp1, Il10ra, Il12rb1, Il12rb2, Il1a, Il21r, Il2ra, Il3, Il9, Impdh2, Inf2, Ipo5, Ipo7, Iqgap1,
Irf1, Irf2bp2, Irf4, Irf8, Irgm1, Irgm2, Itgav, Itk, Itpkb, Jak2, Junb, Kbtbd11, Kdm3a, Klf6, Kpna2, Kpnb1, Lad1, Larp1, Larp4, Ldha, Lgals3, Lgals3bp, Lif, Lig1, Lmna,
Lrrc59, Lta, Ly6a, Ly75, Malt1, Map2k1, Map4, Mapkapk2, Mapkapk3, Mars1, Mcm3, Mcm4, Mcm5, Mcm6, Me2, Mif, Mknk2, Mob3a, Morf4l2, Mov10, Mpeg1, Mt1, Mt2, Mthfd1l, Mxi1,
Mybbp1a, Myc, Myo1c, Myo1g, Nabp1, Nampt, Nap1l1, Nars1, Ndrg1, Nedd4, Nek6, Nfkb1, Nfkb2, Nfkbia, Nisch, Nos2, Notch1, Npepps, Npm1, Nr4a3, Nrn1, Nsun2, Nub1, Nucleolin, Odc1,
Otulin, P4ha1, P4ha2, P4hb, Pa2g4, Parp14, Parp9, Pcbp1, Pcgf5, Pcna, Pde7a, Pdgfb, Pdk1, Penk, Pfkfb3, Pfkl, Pfkp, Pgam1, Pgam1-ps2, Pgd, Pgk1, Pgm2, Gpi1, Pim1, Pim3,
Pkm, Plagl2, Plekha2, Plod2, Plod3, Pmepa1, Pml, Ppa1, Ppia, Ppme1, Ppp1ca, Ppp2r3a, Prdx1, Prelid1, Prmt1, Prnp, Prps1, Psat1, Psma2, Psma4, Psma7, Psmb8, Psmb9, Psmd1, Psmd2,
Psmd3, Psmd8, Psme1, Psme2, Ptbp1, Ptges3, Ptma, Ptpn1, Ptpn9, Rab27a, Rab8b, Rad23b, Ran, Rangap1, Rap1b, Rbm3, Rbpj, Rdx, Rgs1, Rnf19a, Rnf19b, Rnh1, Rpl3, Rpl7a, Rpl9,
Rps2, Rragd, Rrm1, Rrm2, Rtcb, Runx3, S100a10, Scd1, Scd2, Scin, Sdc4, Sdf4, Sema4d, Sema7a, Serbp1, Sesn2, Set, Sh3bgrl, Slamf7, Slc15a3, Slc16a3, Slc25a3, Slc25a4, Slc25a5, Slc2a1,
Slc2a3, Slc30a4, Slc4a11, Slc4a7, Slc7a5, Slco3a1, Smim3, Smyd3, Socs1, Socs3, Srgn, Srrm2, Srsf1, Srsf2, Srsf3, Srsf7, Ssrp1, St14, St6galnac4, Stard4, Stat1, Stat2, Stat3, Stat5a, Stat6,
Stip1, Stk39, Stx11, Sumo2, Suz12, Tagap, Tagln2, Tap1, Tapbpl, Tbx21, Tcp1, Tent5a, Tes, Tfrc, Tgm2, Tgtp1, Tgtp2, Themis, Timm23, Tkt, Tmed2, Tmem109, Tmod3, Tnfaip3, Tnfaip8,
Tnfrsf13b, Tnfrsf18, Tnfrsf4, Tnfrsf9, Tnfsf11, Tnfsf4, Top2a, Topbp1, Tpi1, Tpm3, Tpm4, Traf6, Tspo, Tuba1a, Tuba1b, Tuba1c, Tuba4a, Tubb5, Tubb4b, Tubb6, Txn1, Txndc17, Uap1, Uba1, Ubb,
Ubc, Ube2s, Ube2z, Uck2, Uhrf1, Uqcrfs1, Vcam1, Vcp, Vdac1, Vegfa, Vim, Wars1, Wdr1, Wipf1, Xpo1, Ybx1, Ybx3, Ywhae, Ywhag, Ywhah, Zbtb32, Zfp609, Zmiz1

Down-regulated or lower (496):
Resf1 9930111J21Rik2 Abca1 Abca2 Abcg1 Ablim1 Acap1 Acsl5 Adam10 Adam19 Adcy7 Add3 Adgre5 Ago1 AI467606 Amfr Angptl2 Ank Aplp2 Apol9b Aqp3 Arel1 Arhgap25 Arhgap45 Arhgdib
Arhgef1 Arhgef3 Arl5c Arl6ip1 Arsb Atp1a1 Atp1a2 Atp1b1 Atp1b3 Atp2a3 Atp5f1a Atp6ap1 Atp6v1d Atrx Axl B4galnt1 B4galt1 Bcap31 Bcl11b Btg1 Btg2 Cab39 Capg Capn3 Card6
Ccdc47 Ccng2 Ccni Ccr6 Ccr7 Ccr8 Cd101 Cd164 Cd2 Cd27 Cd28 Cd37 Cd3d Cd3e Cd3g Cd4 Cd5 Cd52 Cd6 Cd72 Cd84 Cd9 Cd96 Cds2 Cerk
Chd3 Chd9 Ckb Clcn4 Cnn2 Col15a1 Coro1a Coro1b Cotl1 Cpd Cpt1a Crmp1 Ctla4 Ctnnb1 Ctsa Ctsb Ctsd Ctss Ctsw Cux1 Cxcr5 Cxcr6 Cyth1 Cyth3 Nopchap1
Ddx5 Ddx6 Dgka Dgkd Dgkz Diaph1 Dnmt3a Dock2 Dock8 Dpp4 Eef1b2 Eif2ak3 Eif3f Eif3h Eif4b Elk3 Elovl5 Emp1 Endod1 Epb41l2 Ephx1 Esyt2 Ets1 Evl Faah
Fam107b Fam168b Fam169b Fam53b Fam78a Flna Fmnl1 Foxp1 Foxp3 Frmd8 Fryl Ftl1 Fxyd5 Fyb1 Fyn Galnt10 Ganab Gimap3 Gm10275 Uba52rt Gm28438 Gm28661 Gm29216 Gm5641 Rps7-ps3
Golm1 Grn H3f3a Hbp1 Hivep3 H13 Hnrnpa3 Hp1bp3 Huwe1 Ier5 Ifngr1 Ift80 Igf2r Igfbp4 Ighm Ikzf1 Ikzf3 Il16 Il17f Il17ra Il18r1 Il2rg Il6ra Il6st Inpp4b
Inpp5k Ipcef1 Itga4 Itga6 Itgae Itgal Itgb2 Itgb7 Itm2a Itm2b Itm2c Itpr2 Itpr3 Jak1 Jpt1 Kidins220 Kif21b Klf13 Klf2 Klhl24 Klhl6 Lamp2 Laptm5 Lat Lax1
Lbh Lbr Lck Lclat1 Lcp1 Ldb1 Ldlrad4 Ldlrap1 Leprotl1 Lfng Limd2 Lipa Lonp2 Lpxn Lrig1 Lrp10 Lsp1 Ltb Ly9 M6pr Macf1 Maf Marcksl1 Mbnl1 Mcl1
Med14 Miga1 Mmd Ms4a4b Ms4a6b Msn mt-Atp6 mt-Atp8 mt-Co2 mt-Co3 mt-Cytb mt-Nd1 mt-Nd2 mt-Nd4 mt-Nd4l mt-Nd5 mt-Nd6 Mtmr3 Mxd4 Myh9 Naca Ncbp1 Ncoa2 Ncoa4 Ncor1
Ndfip1 Ndufs2 Nek7 Nin Nipbl Noct Npc1 Nr4a1 Nrp1 Nsg2 Nt5e Numa1 Nup153 Nup210 Nxpe3 Orai2 Os9 Oxct1 P2ry10 Pabpc1 Pbxip1 Pdcd1 Pdcd4 Pde3b Pdha1
Pdia4 Pdlim5 Pecam1 Pgrmc1 Pik3cd Pik3ip1 Pip4k2a Plcg1 Pld3 Plp2 Pnrc2 Pou2af1 Ppp2r5c Prex1 Prkacb Prkar1a Prkcq Prrc2c Psap Psen1 Ptgfrn Ptk2b Ptpn22 Ptprc Ptprcap
Pum2 Pycard Rac2 Rack1 Ralbp1 Ramp1 Rapgef6 Rasa3 Rasal3 Rasgrp1 Rassf5 Rbm38 Reep5 Retreg1 Retreg3 Rgs10 Rgs3 Ripor2 Rmnd5a Rnaset2a Rnaset2b Rnf149 Rorc RP24-560O24 Rpl10a-ps1
Rpl11 Rpl13a Rpl14 Rpl17 Rpl18 Rpl18a Rpl19 Rpl21 Rpl23 Rpl23a Rpl28 Rpl28-ps1 Rpl30 Rpl32 Rpl34 Rpl35a Rpl37a Rpl39 Rpl4 Rpl7 Rplp0 Rplp1 Rplp2 Rps10 Rps11
Rps12-ps3 Rps14 Rps15 Rps15a Rps17 Rps18 Rps19 Rps21 Rps24 Rps26 Rps27 Rps28 Rps29 Rps3 Rps3a1 Rps4x Rps5 Rps6 Rps6-ps4 Rps7 Rps8 Rps9 Rpsa S1pr1 S1pr4
Samhd1 Saraf Sash3 Scarb2 Sdha Sec62 Selenop Selenot Sell Selplg Sema4b Serinc3 Serinc5 Sesn1 Sesn3 Sgpl1 Sgpp1 Sh2d2a Sh3kbp1 Shisa5 Sidt2 Sit1 Ski Slamf6 Slc12a7
Slc19a1 Slc1a5 Slc28a2 Slc29a1 Slc38a1 Slc38a2 Slc38a6 Slc43a2 Slc44a2 Slc6a6 Slc9b2 Smc4 Smpdl3a Snrk Soat1 Son Sox4 Sp100 Sp3 Spata13 Spcs2 Spn Sptan1 Sptbn1 Srebf2
Ssh2 St6gal1 St8sia1 St8sia6 Stk17b Stk38 Stk4 Stmn1 Stt3b Sun2 Suox Syp Tapbp Tbc1d4 Tcf7 Tecpr1 Tesk1 Tet3 Tgfbr1 Tgfbr2 Thy1 Timp2 Tln1 Tm9sf3 Tmc6
Tmc8 Tmem106b Tmem131 Tmem50a Tmem59 Tmsb4x Tnfrsf1b Tnik Tnks2 Top2b Tpp1 Tpt1 Tpt1-ps3 Trac Traf3ip3 Tram1 Trbc1 Trbc2 Trim59 Trp53inp1 Trpc4ap Trpm7 Trrap Tspan14 Tspan32
Twsg1 Txnip Ubash3b Ube2f Ube2h Ube4a Ucp2 Ugcg Usp38 Vsir Wdr26 Wdr6 Wdr82 Xcl1 Xpo6 Ypel3 Ywhaz Zap70 Zdhhc20 Zfp36l1 Zfp706
